Organism: Homo sapiens
Source: Enrichr library LINCS L1000 Chem Pert
Set type: genes differentially expressed after treatment with a drug or compound
Resource: https://clue.io/

Up-regulated or higher (24):
ABR ADH5 ARID1A ASRGL1 C2CD5 CA14 CDHR1 CENPN COQ8A CROCC CTNNAL1 DECR2 EDA ERG28 ERLIN1 GRID2 ITFG2 JUN KCND2 PHGDH POLG2 SNCA TCERG1 YME1L1

Down-regulated or lower (17):
CLEC1B, BDH2, AQP1, ARHGAP28, DLGAP4, ALDOA, ITCH, GNAS, NAXD, ACRV1, NOS3, AMDHD2, CARMIL1, CA12, LHCGR, NOTCH1, NPRL2

Gene list: CPC006 HT29 6H-pnu 74654-80.0
